Gene set: methacholine chloride-3452
Species: Homo sapiens
Database: Harmonizome dataset CMAP Signatures of Differentially Expressed Genes for Small Molecules
Set type: small molecule perturbation
Association: gene-small molecule associations by differential expression of gene following small molecule perturbation
Measurement: gene expression by microarray

Increased expression (99):
ACACB, ACKR5, ALPK1, APOM, ARL4C, ATP6V0A1, BAIAP2, BTRC, C1QTNF3, CACYBP, CASP8, CCDC186, CD40, CEP164, CFHR4, CFLAR, CLIC2, CNN2, COBL, COL6A1, DAPP1, DCAKD, DDR1-DT, DNMT3A, DNPEP,
DUSP6, ENTPD4, EPOR, ERCC4, F2R, FGD1, FILIP1L, FPGS, GAMT, GAS7, GINS4, GNAT2, GREB1, H3C12, HFE, ICOSLG, IDS, IGFBP5, IQCC, ITPR3, JAG1, KCNH2, KLHL25, LAMP1, LDB1,
MAPK1IP1L, MED18, MEFV, MINDY2, NAALAD2, NACA2, NCALD, NFIB, NGLY1, NRF1, PAX5, PDE2A, PER3, PIN4, PLEKHS1, PMS2P2, POU2F3, PRKCE, PSMB2, PVR, RAD52, RETN, RPL10L, RPL23AP32, RPS6KA2,
RPS6KA4, RREB1, RSPH14, SAMD4A, SFTPA2, SLC22A4, SMTN, SOCS1, ST3GAL2, SYNE3, TCHH, THBS3, TMEM63A, TMT1A, TNFAIP2, TRIM36, VPS13B, XIAP, ZBTB43, ZMYND8, ZNF428, ZNF652, ZNF778, ZNF862

Decreased expression (98):
ABTB2, ADM, AGO1, ALDOC, ALS2CL, APBB3, ARMC6, ATAD5, ATP8B2, BAG4, BGLAP, BIK, BRAF, C10orf88, C5AR2, CA11, CAPN15, CASP3, CCDC85C, CCP110, CDKN2AIP, CLK1, CLSPN, CNNM2, DEAF1,
EFHC1, ELMO3, FAM131A, FERRY3, GARRE1, GCNT2, GPR87, GPRASP1, GTF2H2B, GTF3C5, H2AC13, HDAC4, HINFP, HLA-J, HSPA1L, IRF6, JUNB, KCNK12, KCNN4, KIAA0513, LGALS3BP, LMBR1L, LOC257152, LZTFL1, MBNL3,
MICALL2, MT1H, NDE1, NIPAL2, NT5DC3, PAFAH1B2, PARD6A, PARP12, PARP16, PDK1, PDP1, PHGDH, PITX2, PLCB3, PLEKHM2, PODXL, PPP4R3B, PROS1, RAB30, RASA2, RASAL1, RHPN1-AS1, RNF141, RNF38, SLC17A5,
SLC22A14, SLC35C1, SPINK4, SRD5A3, SREK1IP1, STAG3L4, STRN, TADA2A, TBC1D19, TBL1XR1, TGIF1, TMA16, TOP6BL, TRIM13, TSPYL2, TWSG1, UBQLN4, VCPIP1, ZNF205, ZNF219, ZNF32, ZNF668, ZSCAN31
